Organism: Homo sapiens
Source: KEA3, L1000FWD kinase drug targets library
Content: genes that change under drugs that target the kinase (L1000)

Genes (447):
CSNK2A1, ATRX, BAMBI, CCND1, TLR2, SDC1, BDNF, MAFB, IFNGR1, AUTS2, SLCO3A1, HLA-C, NKX3-1, EREG, NR2F6, CDKN1B, CDC25A, KRT81, OLFM4, FOXD1, LTF, TNFAIP2, NFKBIA, CSTA, KMT5B,
PSMB9, PCDH9, TNFAIP8, WAC, PDE4B, FOSL1, CXCL14, DKK3, SOD2, BTG2, RGS2, HCP5, SACS, GLDC, CFB, PTGDS, MYOF, WDR45, PERP, SLC27A2, TGFBR2, SYNDIG1, NFKB1, FAM3C, HOXB5,
PI3, APOL3, GEM, COL18A1, CCDC85B, CCL4, WDR43, TAPBP, CXCL8, EPCAM, MXI1, SEL1L3, FAM13A, SGK1, RNF5, TIPARP, IGFBP4, TNIP1, LGALS1, RGS10, PYCARD, CAPRIN2, BBOX1, TNF, EPS8,
THBS1, PLK2, NOP16, XIST, NDRG1, GCH1, PCNA, DDX3Y, QDPR, DSTN, MAOB, NDP, ATIC, NBN, TNFSF10, CBLB, IL1R1, TMEM45A, KRAS, NEDD9, STAR, COL2A1, EPHA2, UBAP2, EIF1AY,
SST, USP9Y, AKR1C2, CPM, THAP11, TNFRSF9, CTSS, RARRES1, CXCL9, TCL1A, ELF4, ME1, SLC39A4, SOX11, GUCY1B1, KDM3A, ICAM1, CD163, RBCK1, MMP3, ADH1B, SLC2A3, RPS4Y1, POLR1G, ERAP2,
EMP1, CCL20, HBEGF, AGA, SLC4A4, HOXB2, PNN, CD47, HLA-B, SCGB2A1, MAST4, SELENBP1, NAMPT, EHD1, RNF19B, DOK5, IL7R, PDZK1IP1, ID1, RB1CC1, NUPR1, BCL2A1, CHD7, ITGA6, STAT1,
VCAM1, HLA-F, WFS1, SNX7, ROBO1, SLC25A15, TBC1D9, MFF, SMAD2, FABP1, TRIB3, KDM5D, HEPH, SMAD3, GAS1, SLC20A1, WDR7, FABP5, ITGB6, ZFP36L2, FGF9, LDOC1, NINJ1, SV2B, CADPS2,
NCK1, KLK8, ARPP19, RASGRP1, CCN1, F2RL1, PHLDA1, H2BC5, SPRR1A, NARS1, MYO5C, IL32, PLAAT4, IRF1, MGP, COX7A1, GLS, NFKB2, GAL, HLA-G, CD58, TACSTD2, KLK10, RUNX3, CD83,
AKAP1, OXTR, RAB9A, ATP2B1, BIRC3, SRPX, TMEM158, ZC3H12A, TNFAIP3, CRYAB, TJP2, MT1M, CANT1, CD164, RAD23B, TAP1, CRIP1, WTAP, MPZL2, MT1E, PLTP, HBB, PBX3, ARMCX1, PCLAF,
SUV39H1, MYH10, LIMCH1, KLK6, NFIL3, GOLT1B, PSMD10, PTX3, PARP8, IKBKE, LAPTM4B, TUBB6, SH3BP4, SRRM1, FLNC, CCN2, LTB, XBP1, SLC5A3, PTGES, CD9, RELB, NFE2L2, FOXO4, MSX1,
VCAN, ACTG2, ADAM8, CDK14, PRSS3, RASSF2, TRIM16, SRSF6, EPB41L4B, BID, TENM1, HNMT, CXCL10, SPARC, CST3, C3, SNRPB, PSD3, VEGFA, DPYSL3, TUBA4A, PECR, MAP3K8, ASNS, STAT6,
HBP1, ATF4, SLC22A4, MARCKS, JAK1, MEF2C, KYNU, MMP7, ITPR3, LYRM4, TDP2, CD200, AKR7A2, PTTG1, HOXB6, CDKN1A, NEFL, TUSC3, PLEK, CDC42EP3, GBP1, SRSF3, SPARCL1, CCL5, ADGRA3,
MYLK, ESRP1, TSC22D2, SORBS1, RGS4, PSMB8, TENT5A, SERINC3, AKR1C3, HECA, TYR, S100A6, HOXB7, RRAGC, EFNA1, LEF1, RRAD, HLA-E, BNIP3L, PDP1, NRIP1, RIPK2, AKR1B10, NELL2, CHRDL1,
MAMLD1, KANK2, GBP2, DRAM1, SERPINA3, ETV5, TNFRSF12A, PROM1, HOXA5, TGFBI, PLPP3, CYB5A, IL15, GTPBP3, IGLL1, TSC22D3, DDX10, CXCL11, CXCL5, CELF2, PMM1, PIAS1, TMT1A, NEDD4L, BCL3,
REPS2, ZHX2, HOMER1, YPEL5, TYRP1, ITGAV, AEBP1, TFF3, GPX3, SLC2A6, ALDH1A3, ACTN1, CCNG2, FAS, CEACAM5, G3BP1, KRT17, IGF2BP3, ASS1, KRT7, SERPINA1, TNFAIP6, APOA2, SLC1A3, ECM1,
POLG2, FAR2, NUSAP1, MXD4, KLF9, PHYH, MLANA, CX3CL1, FEM1B, PNRC1, DUSP1, RAP1GAP2, WWTR1, NXT2, OPTN, SLC39A6, CSGALNACT1, CENPE, SCPEP1, DACH1, HAL, MAPKAPK3, DDC, SMURF2, CASP2,
ABHD2, BTN3A3, PCDH7, TRAF1, H2AC6, AHNAK2, PCTP, IGL, PDGFC, CYLD, DLC1, VTN, SPINK2, MYO6, MTCH1, CHCHD7, SLC38A1, RFX5, HSPA2, DNAJB9, CHST1, PTPRO, DNAJC12, ZNF24, RRS1,
DST, SMAGP, AKR1C1, ELK3, ZW10, AGPAT5, IFI44L, NPTX1, GPATCH8, RRP1B, APOBEC3B, PAPSS2, LGALS4, BTG1, CDC45, NETO2, SPRY2, MKKS, TRIM38, VWF, APOC3, KMO

Set: FLT3.PRKCG CPC002 HCC515 6H:BRD-K13646352-001-01-2:10
